Gene list: KIR3DL2
Species: Homo sapiens
Database: Harmonizome dataset LINCS L1000 CMAP CRISPR Knockout Consensus Signatures
Description: killer cell immunoglobulin-like receptor, three domains, long cytoplasmic tail, 2. Killer cell immunoglobulin-like receptors (KIRs) are transmembrane glycoproteins expressed by natural killer cells and subsets of T cells. The KIR genes are polymorphic and highly homologous and they are found in a cluster on chromosome 19q13.4 within the 1 Mb leukocyte receptor complex (LRC). The gene content of the KIR gene cluster varies among haplotypes, although several "framework" genes are found in all haplotypes (KIR3DL3, KIR3DP1, KIR3DL4, KIR3DL2). The KIR proteins are classified by the number of extracellular immunoglobulin domains (2D or 3D) and by whether they have a long (L) or short (S) cytoplasmic domain. KIR proteins with the long cytoplasmic domain transduce inhibitory signals upon ligand binding via an immune tyrosine-based inhibitory motif (ITIM), while KIR proteins with the short cytoplasmic domain lack the ITIM motif and instead associate with the TYRO protein tyrosine kinase binding protein to transduce activating signals. The ligands for several KIR proteins are subsets of HLA class I molecules; thus, KIR proteins are thought to play an important role in regulation of the immune response. This gene is one of the "framework" loci that is present on all haplotypes. Alternatively spliced transcript variants encoding multiple isoforms have been observed for this gene. [provided by RefSeq, Jun 2011] (NCBI Entrez Gene Database, 3812)
Link: https://ncbi.nlm.nih.gov/gene/3812
Set type: gene perturbation
Association: gene-gene associations by differential expression of gene A following perturbation of gene B
Measurement: gene expression by L1000 assay

Increased expression (250):
SERPINA1 BGN CDH3 S100A2 CDH1 MARCKSL1 HS2ST1 CIAO3 RAPSN FABP1 OLFM4 ASPN NRGN S100A7 SCD SLC6A8 PCP4 SDC1 GPX2 ALDOA LTF AMDHD2 FERMT1 MYH11 A2M
ENO2 ACAT2 SPARC RAMP1 DSP IGFBP1 PLN IDH2 RPA3 IFRD2 CRLF1 AK4 SMC1A MMP11 ZBTB18 UBE2E3 COMP KCNN4 CD27 RNF128 PTGS2 NHS AEBP1 NSMF ACSL5
MXRA8 FGFR3 DHCR24 SERPINF1 HSPA13 SCARB1 FHOD3 FASN TCTN2 CRYL1 NUSAP1 FAM162A SRC EVL CCNI POU2AF1 GRINA SREBF1 DCXR SLC5A6 CTSH CRISPLD2 CHST2 SLC37A4 CDKN1B
PSMD4 JCHAIN LGALS13 PF4 ABCC3 PLXNA1 SPINK1 LEF1 TP53 ASGR2 SPINT2 ITIH2 TMC6 CST3 INHBA HLA-DPA1 SELENOP THBS4 SLC66A2 PAK1 MMP12 SLC47A1 LGALS4 MOXD1 KRT15
PLEKHJ1 GGT5 PLOD2 IFNGR2 MPZL2 EPS8 GFUS COCH ST6GAL1 LOXL1 SPTSSA TBCD SKIC2 CNN2 KRT17 NDN BMP4 SERPINF2 PEX2 EPHB2 GZMK PRF1 RUVBL1 FPGS CD74
CBX3 NINJ1 CFI GPAA1 TPI1 NR1I2 PIH1D1 SBNO2 DUSP9 CLEC7A HOOK2 CYP27B1 PRKAR1B ELN CXCL14 ALG5 PGGHG DHRS3 SLC4A1 ARSL TCF3 PPBP CD8A WSB2 CHKB
AKT1 PDLIM7 APOM SDC4 NID1 AHSG THOC6 HEPH GPX4 UQCRC1 PYGB SELENBP1 ENTPD6 SERINC5 AGPAT2 CYTL1 CD3E IFI30 JAG1 SEC23A PRKDC AFP CREBL2 PAFAH1B3 FBLN1
PLK1 CHMP6 COL10A1 RAB20 TMT1A LYZ IL2RG COL18A1 R3HDM4 RNF43 FADS1 MICALL2 LMO3 USF2 ASPH CD180 GBP1 COL6A2 BCAS2 SLC16A3 KIF2C ITPKA TNIK TACC3 GAMT
PFKL LRP4 SPOCK1 BSG AKAP7 HLA-DQA1 LYL1 ATP6V0E2 THEM6 ADORA2B COG4 VWA1 CEL MPP1 PLEC KCNQ1 CTSE KYAT3 CCNF LRRC15 ENAH OPHN1 LILRB2 SH2D2A KRT5
SERPINA4 ARVCF PRMT2 RRM1 ATP1A1 CNBP RHOT2 ENO1 LGR5 COQ8A IL2RB SCD5 NR0B2 EOGT CKAP2 SMYD2 LSR LUC7L HAMP PPP4R1 LTBP1 BCL11B PTPRCAP KMT2D EFNA4

Decreased expression (250):
MAP7, CHAC1, PEG10, TIMM22, SSBP2, ASNS, CRYAB, ADAMTS1, FIS1, ASS1, NAV3, GUSBP3, DNAJC12, RND3, MEIS1, KLK10, HOXC6, ARHGAP29, MT1E, COG7, ATP6V1D, SCGB2A1, NXN, CHGB, SERPINB2,
RHOBTB3, ATF3, FLRT3, NPR3, TFPI2, TMEM100, GNAI1, PAPSS2, KLK11, SPRED2, DUSP5, HSPA1A, IFI27, COBL, MBD1, PSAT1, SCGB2A2, SYT1, CPM, EGR1, DEFB1, RPS6KA2, SCGB1D2, COG5, RAB11FIP1,
LGALS1, PPP1R15A, NOTCH2NLA, FOLR1, CRIP1, PTGER4, CDR2L, CSRP3, ARMCX2, WASHC4, SLPI, TENT5A, ANXA3, PCSK1, PDZD2, CLU, TFAP2C, MID1, BASP1, GALNT7, TNNT1, CAV2, CITED2, HOXC10, LPAR1,
SGCE, MYOF, GPM6B, ST6GALNAC5, MT1M, MT1F, TPD52L1, EMX2, COL4A5, RBPMS, KLK8, BBOX1, TLE4, PTHLH, OSBPL1A, S100A14, CUX1, PGAP4, PLK2, ANXA1, PRUNE2, MGLL, ZBED2, PLAGL1, ABLIM1,
MT1X, HSPB8, LAMP3, AKAP12, HOXB2, NPIPB3, AUTS2, CSRP2, SLC12A2, SLC1A3, MUC16, SLC27A2, PREPL, LARP6, GNG11, VIM, TRIP6, NUPR1, OLFML2A, SLC48A1, SST, DCN, HMBOX1, SCG5, KCNK3,
ABCG2, IRS2, S100P, MAGI2, OPTN, DYNLL1, GULP1, ADAMTS5, KLK5, CYP4B1, H2BC5, NOVA1, IGF2BP3, HTATIP2, ME1, CXCL8, RNASE1, CRISP3, ZNF586, AOX1, CLGN, WASL, KLK6, UGCG, NRCAM,
WT1, ZDHHC11, AMOTL2, TUBB6, FOXD1, TNFAIP3, ARHGEF3, BAZ2B, KLF4, CRYBG3, PKD2, SRGN, PRSS21, FABP5, ZKSCAN1, BEX3, ZNF394, ALOX5AP, SNHG14, NAT1, ARL4A, MORC4, ELANE, INSM1, RABAC1,
CD40, SGK1, CXCL13, S100A11, MPPED2, ADGRL2, NEBL, RPL10, CPB1, EML1, TNFSF10, ADGRG2, SLC2A10, GPM6A, GALC, ARMCX1, FBN1, STAT6, DLST, ENDOD1, AP1S1, LRRC37A3, GTF2H2B, ZNF652, ANXA2,
MATN2, PDAP1, FJX1, RGCC, ADRB2, KDELR3, LRIG1, CLIC5, CXCL5, CXCL1, SSX1, BAX, VAMP8, MAP1A, PNMA8A, ECHDC3, MYRF, GALNT14, MYCN, SCEL, GATAD1, ARHGAP17, MVP, PCDH9, RET,
CCNA2, HMOX1, SOD2, IL18, FMO2, MEOX2, GLCE, CCDC6, DUSP10, SH3GL3, ZFP36, CTBP2, CARMIL1, MTCL1, GFRA1, TTC17, TRIM22, JAM2, CEACAM6, PSMD5, TNFRSF21, ANGPT1, PPFIBP1, REXO2, AKAP9
